# TAL1 (DataSet_01_41)

Organism: Homo sapiens
Source: KnockTF
Method: differential expression after knockdown or knockout of a transcription factor or cofactor; direction is not given

Most changed genes, in the source's order (499):
NEFM, UACA, AKAP12, ART4, DLG3, HABP4, PDK4, KLHL5, AKT3, AFDN, SETD7, RAI14, KLHL2, UBTD2, ZNF778, SGPL1, HEMGN, AKTIP, DSP, PPP1R14C, HOMER2, PKD1L3, C22orf46P, CALB1, SCRN1,
FAM168B, DBN1, LOC93622, SLFN14, SYNM, OTUD3, THBS1, LMNB2, SPTAN1, GALNT13, ACVR2B, AHNAK, ARG1, CDC42BPB, CYTIP, TRAK2, NCK2, SLC18A2, ZNF768, HBM, ANKRD1, DUS1L, RBFOX2, ANXA1, LYZ,
RHCE, SELENBP1, RHD, LRP6, ADAM9, KIF1C, RRP1, ANTXR2, PPP1R9B, CERK, HLA-DPA1, SLC35F2, TRIP10, ALDH7A1, RAB11FIP4, CD109, PSMC3IP, IFT57, SPTBN1, FAM107B, ABCG2, HLA-DRA, MGST3, NCEH1, SYNJ2,
RND2, HDGFL2, STRADB, TRIM10, E2F2, RRAGD, SOX6, UTRN, SEC14L4, CRELD2, HPGDS, SLC22A4, GPT2, TAL1, CLPTM1L, SLIT2, AHSP, GYG2, SNX7, ZNF483, MPO, ENDOD1, PARD3, LPCAT2, RFLNB,
JAZF1, CABLES1, ATRNL1, TSC22D3, SIGLEC6, NFXL1, IFT54, AATF, ARHGAP42, FAM169A, ALAD, TIMCC, TCN1, ESCO2, GASK1B, SLC6A9, ARPC5L, UROD, NEIL2, PALM3, CA1, CR1L, CEP250, HMMR, ARID5B,
RRBP1, SLC36A1, PAK1IP1, GALNT5, DYNC2I1, BHLHE40, PPFIA3, H2BC3, TCEAL4, TNIP2, SLC44A1, PLEKHA1, SERPINE2, EPB41L2, FLACC1, TWNK, AS3MT, LONRF2, FRRS1, UCK1, CGN, MYL4, STUB1, ELOVL1, EIF3B,
NEXN, FARSB, MPRIP, UGDH, ENAH, RFESD, CCDC8, PTPN22, TNNT1, RIPOR3, TSPAN6, EPB41L3, NEFL, DCK, CDK15, ASB1, CDH1, CHAC2, CD96, SLC16A7, HMBS, BICC1, TMEM131L, MBNL3, DENND11,
PGM1, VASH1, KIF7, IRAK1, TSPO2, PACSIN3, SHTN1, SEPTIN10, WWC1, CYTL1, PPP1R14B, MYEF2, DYNC1LI2, KHDRBS3, PNMA2, CLC, RNASE2, DLG5, RRM2, SERPINE1, ANKH, CD74, MARVELD2, RAB31, CA2,
FAM171A1, TJP1, GPAT4, KBTBD8, TTC27, SNCA, GNA11, GMPR, PLEKHA2, SLC25A33, CCNE2, GALNT12, PAPSS2, TBC1D2B, SLC38A5, GYPA, P2RX5, CASTOR2, NINL, DHFR, CDH2, ASPH, GOLM1, MRFAP1, ASRGL1,
DTNBP1, SPIRE1, AGPAT4, IFI44L, PELI2, BEX3, DCTN1, SV2A, CENPV, KAT2B, SKA1, H2BC12, PEX5, PTGR1, CA3, SLC6A19, FBN2, PFN2, CD53, SNF8, HIVEP2, H2BC9, SLC4A1, TMEM14B, SLC22A16,
AHR, PLS3, H2BC4, JAKMIP1, CNOT10, IFIT1B, RUNDC3A, MPDZ, IL13RA1, ARRDC4, H2BC14, SNX25, ZNF470, IKZF1, YKT6, CD52, CCHCR1, F2R, FHIP1A, SNRNP70, SART1, STEAP3, MIR15B, CIRBP, BRMS1L,
LRRCC1, H3C4, CHN1, SVIL, SNX22, GJC1, FBXO5, H2BC7, PLEKHO1, S100A16, NOP10, TSPAN5, EBNA1BP2, SEPTIN6, GCLC, ATP6V0D1, ITGA6, RCN2, TEAD4, CXCR4, EPB41L5, NIN, PLEKHG1, PRKCZ, HBZ,
GBP4, RPS19BP1, SEL1L3, ZNF212, SLC35B1, STX10, SNORD64, NUAK1, COBLL1, NFKBIL1, CGNL1, KHK, RRAD, STOM, PRMT2, REXO4, MIR101-1, CR1, FIRRM, ARHGDIG, ARSB, MLLT3, RNF20, TXK, KRI1,
GPD1L, OXCT1, KRT8, CDCP1, PKHD1L1, FBXO45, PPFIBP1, SLC14A1, TRIM44, MLEC, PET117, SNX24, TMEM14A, ATAD3B, CDRT4, PYROXD1, MIPEP, POLR3C, C12orf56, HMOX1, DIXDC1, PIGQ, KLF13, XPO7, SLC12A2,
TSPAN12, SYT11, PJA1, SH3GL3, MMP14, TMEM154, CPEB4, AXL, GRIPAP1, RASSF3, GYPE, CENPW, RHOU, OR51V1, MIR15A, MRPL47, OR2AT4, TRAF3, AKAP19, ZNF578, RFC3, RSU1, PTPN14, BRMS1, SNORA2B,
H3C2, ZNF204P, HELB, TSR2, ABCC1, PAK1, GFUS, SPC25, SAMSN1, ERAP2, ANKS6, PLAC8, TFDP1, ATAD2, ADCY1, TK1, NUDC, CAST, TUBB1, ENC1, MMP2, CES1, TAF4B, CIP2A, DENND4A,
CENPK, MS4A3, E2F7, BEX2, SAFB, KLHL18, ACSM3, HLA-DPB1, SLC25A4, PPP1R12C, WDR5, ACER3, TIPARP, MRAP2, HPSE, RILPL1, NOC3L, NES, AK1, GEN1, H2AC21, FKBP9, LINS1, STAP1, PLPP1,
UTP3, RPP30, E2F8, RNASEH1, JUN, CLIP2, CAT, B4GALNT3, FAS, FCHO2, FERRY3, SLC7A2, H1-3, DTL, ZNF622, LIFR, ENPP1, NIPSNAP3A, PRSS12, FNIP2, CALB2, GSDME, PAM, FAHD1, LRRC2,
CCDC137, MID1, PAWR, FAM117A, C1GALT1, FNBP1, SLC5A3, ATP1B2, TCEANC, SLC7A5, SLC1A4, BASP1, BRCA2, DNAJB2, MGAT5, OSBP2, PDIA5, CDC7, KLC1, FBXW4, HACD2, ODAD2, CYB5A, CMTM4, NRN1,
NUDT3, CCDC85B, UBE2N, CDKN3, H2AC4, MYH15, SF3B5, PATJ, TLCD5, LGR4, TYRO3, SGCB, PLAAT1, HIPK2, SRSF9, EPHB6, ZNF707, SURF6, ALG6, FANCD2, C4orf33, SCAPER, SKA3, RAB4A
